Met knockout mouse GSE8747 sample 2008
Mus musculus, Enrichr library Gene Perturbations from GEO

Study: GSE8747
Set type: genes differentially expressed after knockdown, knockout, mutation or overexpression of the named gene
Resource: http://www.ncbi.nlm.nih.gov/geo/

Up-regulated or higher (160):
Id3, Or4b1d, Apol10b, Tbc1d21, D030056L22Rik, Rpusd1, Adprh, Agxt, Or11h4, Abca3, Mras, Trappc5, Sox18, Tspyl4, H2-T13, Mug2, H2-Ab1, Vmn1r211, Kera, Fgf5, Prelid2, Oat, Nat8f5, Akr1c18, Tubb2a,
Gbp4, Or7g16, Slc22a3, AW544981, Nradd, Nat8, Plaat3, H19, Ubash3a, Col9a2, Speer4cos, BC021614, DYNLT1, Glo1, Etnppl, Npy6r, Srebf1, St8sia6, Tas2r139, Corin, Or4c109, Fam20b, Or52n20, Fam219a, Cenpi,
Scd2, Minar2, Robo1, BC050092, Or1n1, Vmn1r5, Cdr2, Lpl, Rbp1, Acsl3, Zswim2, AW548124, Dhx8, Lmo2, Vmn1r8, Rps23, Or11j4, Or4k48, Sh2d1b1, BC027072, Rpl32, Id2, Pebp1, Nxt1, Gimap7,
Bst2, LOC667386, Efr3b, Ercc6l, Lad1, Taf4, Olig1, Ndrg1, Or4c120, Or4f60, Zxdb, Clpx, 1700001J03Rik, Pla2g1b, Asns, Tmsb4x, Vmn1r227, Odad1, Ncapg, Dct, Dusp1, Itga1, Limd1, Cep250, Veph1,
Tmem179, Or8d4, Trim50, Pou3f1, Rsad2, Pard6a, Ddc, Rpl35, Bmal1, Dvl2, Elovl3, Hamp2, a, Rgs5, Sec61g, Eya3, Dydc1, Mrgprb1, Krtap15-1, 4933407L21Rik, Wfikkn1, Spink10, Abtb2, Itpripl2, Ifna13,
Gstm3, Gadd45g, Edn2, Atp8b4, Gatm, Or6k14, RAB1, Rad51, Taco1, Eif2ak3, Rnf144a, Kif11, Ugt2b1, Cd14, Nuak2, Nxf2, Zc2hc1b, Or5an11, Chka, LOC433053, Zfp36l1, Cela1, Traf5, Ikzf2, Psg28,
Or8c15, Zfp664, Or8b43, Chchd1, Cdk2ap2, BC043118, Syvn1, AU042651, Glra3, Gbp2b

Down-regulated or lower (439):
1700010D01Rik, 1700018F24Rik, 1700020A23Rik, 1700095J03Rik, 4930458A03Rik, 4930480E11Rik, 4930519F24Rik, 4930522H14Rik, 4930563E22Rik, 4930579C12Rik, 4932414N04Rik, 5430427G11Rik, A830018L16Rik, Abcg3, Acot2, Acss3, Adam2, Adgrg7, Adgrv1, AF366264, Ahcyl2, Akr1c21, Ankrd12, Ankrd16, Art2a,
Asz1, B3galnt1, BC016579, BC030476, Bcl6b, Bmp10, Btc, Btf3l4, Cacng1, Cadm2, Calcb, Calcr, Ccdc42, Ccl6, Ccr1, Ccr2, Cd1d2, Cd59a, Cd8a, Cdh9, Cdx4, Ceacam9, Cenpn, Cep55, Cep76,
Ces1h, Cfd, Chd3, Chia1, Cimip2c, Clca2, Clcn5, Clec4a2, Cmtm2b, Colec10, Cpne2, Cpxm2, Crb1, Crisp2, Cryge, Csf1, Cthrc1, Cts3, Ctsc, Ctse, Cwc27, Cylc1, Cyp4a10, Cyp4a14, D1Pas1,
D830030K20Rik, Daw1, Dbp, Dcaf8l, Dcstamp, Cr2, Defa5, Defb36, Dera, Dhrs2, Dkk2, Dlc1, Dnaaf6rt, Dnm3, Dram1, Dusp21, Dzank1, E130119H09Rik, Edil3, Efcab10, Efcab3, Efhb, EG328354, Egflam, Ehhadh,
Emb, Emx2, Eogt, Ermn, Esx1, F2rl1, Fam24a, Fbln5, Fbn2, Fbp2, Fcrl5, Fkbp5, Foxd4, Foxg1, Frmpd1, Frmpd3, Fscn3, Fuca2, G0s2, Gabra1, Gabra4, Gadd45b, Galnt4, Galr1, Rgs16,
Gdpd3, Gfra2, Gli1, Gm5089, Gm5885, Gmip, Gpa33, Gpr34, Gpr4, Gtf2a1l, Gzmc, H2-Ea, Hcn1, Henmt1, Hoxb6, Hoxc5, Hoxd1, Hrh4, Hsf3, Hus1b, Ifitm7, Ighd, Igkv12-40, Igkv3-7, Igkv4-75,
Igkv8-24, Iglv3, Il12rb2, Il17a, Il1rapl2, Ina, Ip6k3, Iqcf3, Kcna3, Kcnh8, Kctd8, Kirrel3, Klhl4, Klk1, Klk12, Knstrn, Kras, Krtap3-2, Krtap4-2, Krtap4-7, Lce3c, Lcn2, Lgals4, LOC625650, LOC630567,
LOC634541, Lrrc38, Lrrc52, Lrrd1, Lrriq3, Lrriq4, Lrrtm1, Lypd8, Lyrm4, Lzts2, Mageb16, Mcm9, Megf10, Metrnl, Mgat4c, Mmp1b, Mnx1, Moxd1, Mrgpra6, Ms4a2, Ms4a4c, Msh4, Mstn, Mt1, Mt2,
Muc19, Nap1l2, Nceh1, Nhlh1, Nhlh2, Nkain1, Nkain2, Nkpd1, Nlrp2, Nlrp4b, Nodal, Notch2, Nrep, Nsun6, Nt5el, Nufip1, Nwd2, Oacyl, Odad2, Olfm2, OLFR301, Oog3, Oprk1, Or10a2, Or10v1,
Or12e1, Or12j3, Or13p10, Or1ad8, Or1e29, Or1e33, Or2aj5, Or2n1c, Or2y13, Or2y15, Or4a15, Or4a68, Or4a74, Or4a81, Or4c110, Or4c113, Or4c12, Or4d5, Or4g17, Or4k42, Or4k6, Or4k77, Or51ab3, Or51b6b, Or55b4,
Or5ak25, Or5al6, Or5an1, Or5an6, Or5ap2, Or5b124, Or5b94, Or5h18, Or5k14, Or5k17, Or5k3, Or5p57, Or5p68, Or5p80, Or5w15, Or5w17, Or5w22, Or6b3, Or7e174, Or7g18, Or7g27, Or7g34, Or8a1, Or8b1, Or8b1d,
Or8b9, Or8g19, Or8g23, Or8g34, Or8h9, Or8k22, Or8k36, Orc2, Ormdl2, OTTMUSG00000010433, OTTMUSG00000016703, Ovol2, Oxct1, Pbk, Pck2, Pcp4, Pdx1, Pdyn, Phf8l, Phlpp2, Pign, Pira1, Plch1, Plxdc2, Plxna3,
Potefam1, Ppfia4, Ppp1r7, Prkab2, Prkg2, Prl3d2, Prl6a1, Prl7a2, Prl8a2, Prnd, Prrg4, Prss59, Psg17, Ptgs2, Resp18, Rfx6, Rgs18, Rimklb, Ripk3, Ripk4, Samt4, Satl1, Cd36, Sema3e, Septin12,
Serpina3b, Serpina3n, Serpinb1c, Spic, Serpinb7, Serpinb9d, Sertad4, Spp1, Sim1, Six4, Skint10, Skint3, Slc13a4, Slc25a41, Slc2a12, Slc35f2, Slc36a2, Slc5a4a, Slc6a5, Slc7a13, Slc9b2, Slc9c1, Slco1c1, Slco4c1, Slfn10,
Slfn3, Sln, Smg9, Smpx, Snph, Sox3, Sp8, Spaca7b, Spag17, Spatc1, Spdye4a, Speer4b, Spib, Spock3, Sprr3, Ssty1, Ssxb13, St3gal5, Stac, Stpg2, Sult1e1, Svs6, Syce3, Syt9, T2,
Tas2r102, Tbc1d24, Tcte2, Tecrl, Teddm1a, Terb1, Tex15, Tex24, Tex26, Tex29, Tgm6, Thbs4, Tlx1, Tmed11, Tmem202, Tmem212, Tmem229a, Tmem275, Tmem59l, Tnfsf15, Tnn, Ttc12, Tusc3, Txndc16, Uchl3,
Ulbp1, Upk1b, V1RA1, Vegfd, Vmn1r10, Vmn1r11, Vmn1r16, Vmn1r185, Vmn1r19, Vmn1r192, Vmn1r212, Vmn1r218, Vmn1r22, Vmn1r222, Vmn1r226, Vmn1r33, Vmn1r36, Vmn1r80, Vmn2r10, Vmn2r26, Vmn2r81, Vnn1, Vwf, Wee1, Wnt5b,
Xbp1, Xcr1, Xkr5, Xpnpep2, Zbtb37, Zfp11, Zfp182, Zfp40, Zfp595, Zfp677, Zfp711, Zfp712, Zfp874a, Zp3r
